Gene list: BRD-K68458302
Species: Homo sapiens
Database: Harmonizome dataset LINCS L1000 CMAP Chemical Perturbation Consensus Signatures
Set type: small molecule perturbation
Association: gene-small molecule associations by differential expression of gene following small molecule perturbation
Measurement: gene expression by L1000 assay

Increased expression (69):
- TGFBR2 (transforming growth factor beta receptor 2)
- EPAS1 (endothelial PAS domain protein 1)
- GPR39 (G protein-coupled receptor 39)
- ITGB6 (integrin subunit beta 6)
- RNF167 (ring finger protein 167)
- SUV39H1 (SUV39H1 histone lysine methyltransferase)
- MLH1 (mutL homolog 1)
- ZXDB (zinc finger X-linked duplicated B)
- DCBLD2 (discoidin, CUB and LCCL domain containing 2)
- IL18 (interleukin 18)
- UBIAD1 (UbiA prenyltransferase domain containing 1)
- SLC39A9 (solute carrier family 39 member 9)
- CHM (CHM Rab escort protein)
- HTR7P1 (5-hydroxytryptamine receptor 7 pseudogene 1)
- UTRN (utrophin)
- SOX14 (SRY-box transcription factor 14)
- PTPN14 (protein tyrosine phosphatase non-receptor type 14)
- HTR7 (5-hydroxytryptamine receptor 7)
- ADAM15 (ADAM metallopeptidase domain 15)
- DGKE (diacylglycerol kinase epsilon)
- HTR1D (5-hydroxytryptamine receptor 1D)
- ASPHD1 (aspartate beta-hydroxylase domain containing 1)
- DOC2A (double C2 domain alpha)
- PDE2A (phosphodiesterase 2A)
- PAGE1 (PAGE family member 1)
- ROS1 (ROS proto-oncogene 1, receptor tyrosine kinase)
- TSPAN2 (tetraspanin 2)
- SHMT1 (serine hydroxymethyltransferase 1)
- REXO5 (RNA exonuclease 5)
- ADRA1B (adrenoceptor alpha 1B)
- TAOK2 (TAO kinase 2)
- SMG7-AS1 (SMG7 antisense RNA 1)
- ACE (angiotensin I converting enzyme)
- ENPP2 (ectonucleotide pyrophosphatase/phosphodiesterase 2)
- FEZF2 (FEZ family zinc finger 2)
- LMO1 (LIM domain only 1)
- GASK1B (golgi associated kinase 1B)
- FOXRED2 (FAD dependent oxidoreductase domain containing 2)
- MTNAP1 (mitochondrial nucleoid associated protein 1)
- EDIL3 (EGF like and discoidin domains 3)
- ZNF614 (zinc finger protein 614)
- FOXB1 (forkhead box B1)
- GSTM2 (glutathione S-transferase mu 2)
- PURG (purine rich element binding protein G)
- TACR1 (tachykinin receptor 1)
- FBXO24 (F-box protein 24)
- OSMR (oncostatin M receptor)
- NCS1 (neuronal calcium sensor 1)
- PCYT1B (phosphate cytidylyltransferase 1B, choline)
- AVPR2 (arginine vasopressin receptor 2)
- GGCX (gamma-glutamyl carboxylase)
- SEC14L4 (SEC14 like lipid binding 4)
- NFATC2IP (nuclear factor of activated T cells 2 interacting protein)
- MBL1P (mannose binding lectin 1, pseudogene)
- RSPH6A (radial spoke head 6 homolog A)
- POLR2D (RNA polymerase II subunit D)
- MPDU1 (mannose-P-dolichol utilization defect 1)
- PDCD1LG2 (programmed cell death 1 ligand 2)
- KCNV1 (potassium voltage-gated channel modifier subfamily V member 1)
- COL4A5 (collagen type IV alpha 5 chain)
- HKDC1 (hexokinase domain containing 1)
- PAPOLB (poly(A) polymerase beta)
- POU4F3 (POU class 4 homeobox 3)
- ENSA (endosulfine alpha)
- BFSP2 (beaded filament structural protein 2)
- DNAJC22 (DnaJ heat shock protein family (Hsp40) member C22)
- COL4A6 (collagen type IV alpha 6 chain)
- RAD51B (RAD51 paralog B)
- PDC (phosducin)

Decreased expression (38):
- VPS28 (VPS28 subunit of ESCRT-I)
- CA5B (carbonic anhydrase 5B)
- TCTN2 (tectonic family member 2)
- MEFV (MEFV innate immunity regulator, pyrin)
- CDH3 (cadherin 3)
- TAOK3 (TAO kinase 3)
- JUN (Jun proto-oncogene, AP-1 transcription factor subunit)
- CSNK2A2 (casein kinase 2 alpha 2)
- CEACAM5 (CEA cell adhesion molecule 5)
- SNAP91 (synaptosome associated protein 91)
- FCAR (Fc alpha receptor)
- ST6GALNAC2 (ST6 N-acetylgalactosaminide alpha-2,6-sialyltransferase 2)
- MSL2 (MSL complex subunit 2)
- CFAP70 (cilia and flagella associated protein 70)
- SRPK2 (SRSF protein kinase 2)
- COL16A1 (collagen type XVI alpha 1 chain)
- NBAS (NBAS subunit of NRZ tethering complex)
- NCOA3 (nuclear receptor coactivator 3)
- RAB27A (RAB27A, member RAS oncogene family)
- F7 (coagulation factor VII)
- ACOX1 (acyl-CoA oxidase 1)
- TRPV2 (transient receptor potential cation channel subfamily V member 2)
- BCL2 (BCL2 apoptosis regulator)
- OAS1 (2'-5'-oligoadenylate synthetase 1)
- NOTCH3 (notch receptor 3)
- TFF3 (trefoil factor 3)
- MX2 (MX dynamin like GTPase 2)
- FMOD (fibromodulin)
- SCD5 (stearoyl-CoA desaturase 5)
- SLC16A6 (solute carrier family 16 member 6)
- ACVR2B-AS1 (ACVR2B antisense RNA 1)
- SEMA5A (semaphorin 5A)
- HECTD4 (HECT domain E3 ubiquitin protein ligase 4)
- NFATC3 (nuclear factor of activated T cells 3)
- ABHD2 (abhydrolase domain containing 2, acylglycerol lipase)
- KCNS3 (potassium voltage-gated channel modifier subfamily S member 3)
- ZNF264 (zinc finger protein 264)
- CES3 (carboxylesterase 3)
